Organism: Homo sapiens
Source: DSigDB
Evidence: expression signature from Connectivity Map microarrays

Up in PC3 cells (20):
EML4 H4C1 H4C11 H4C12 H4C13 H4C14 H4C15 H4C16 H4C2 H4C3 H4C4 H4C5 H4C6 H4C8 H4C9 LIMD1 MEX3D PHTF2 SKP2 SLC4A7

Compound: hemicholinium
